# CPC017 A549 24H-mg-132-10.0

Organism: Homo sapiens
Source: Enrichr library LINCS L1000 Chem Pert
Set type: genes differentially expressed after treatment with a drug or compound
Resource: https://clue.io/

Up-regulated or higher (114):
AKR1B1, AP1M2, APOE, ARHGAP19, ARHGEF3, ASMTL, ATG9A, ATOSB, ATP2B1, ATP5F1D, ATXN10, BAP1, BBX, C5, CACNG5, CALU, CAPZA2, CASP1, CCDC106, CDH3, CDKN1B, CEP68, CEP72, CLCNKB, CLU,
CMAS, COL1A1, COLGALT2, COPZ2, CTBP2, DDT, DDX28, DICER1, DLEC1, DNAI2, DR1, DST, EMC7, ENSA, FBXL12, FBXO24, FYN, G6PC2, GAPDH, GMCL1, GMPPA, GUCY1B1, HEBP1, HLF, HLTF,
HMBS, HNF4G, HNRNPAB, HNRNPUL2, HOMER2, HSD17B11, HSP90B1, HSPB7, HSPG2, HUS1, IFNA14, IFNA2, IKBKB, IL13RA1, INHBE, KBTBD2, KLHL9, LAP3, LGALS8, LGMN, LSM14A, MAP4K5, MELK, MIA2, MPC2,
MSX1, MTMR7, MVB12B, NOX4, NPM1, NPM3, NPRL3, NR3C1, NRXN2, NUSAP1, OSM, PAX8, PDX1, PHGDH, PHKB, PKLR, PKP3, PPP1R9A, PREPL, PTMA, SHTN1, SLC35A1, SMG7-AS1, SOS2, SPEN,
STIMATE, SYNRG, SYT11, TAF4, TAX1BP1, TBX10, TCERG1, TCF12, TG, TMEM59L, UBQLN2, WASHC3, YIPF1, ZWILCH

Down-regulated or lower (166):
ABCC3, ABHD5, ACO2, ACTB, ACTL7A, ADAM5, ADAR, ADCY1, ADGRB3, AFF1, AICDA, AIMP2, AJAP1, AKT1, ALAD, ALDH18A1, ALDH6A1, ALPG, ALPL, AP4S1, APAF1, APPBP2, ARHGDIB, ARL1, ARMH3,
ASB1, ASS1, ATF4, ATP2A3, ATP5PD, ATP6V1D, ATP9A, B3GALT1, B4GALT3, BABAM2, BAHD1, BAIAP3, BCAR3, BCAT1, BLNK, BLOC1S1, BRD3, BTF3, BTN3A1, C14orf93, C2CD2, CACNA1I, CALM3, CANT1, CASKIN2,
CASP10, CCDC144A, CCL18, CD4, CD47, CD53, CD55, CD68, CD84, CD86, CDC16, CDH18, CDK7, CDKN1C, CEBPD, CENPA, CES3, CHIC2, CHKB, CLEC5A, CLIC4, CNOT7, CNTLN, COA1, COL4A6,
COL5A1, COPB2, CRB1, CRYZ, DAXX, DDX27, DEGS1, DENND3, DENR, DHRS7B, DHX34, DMD, DMPK, DNAH3, DNPH1, DOCK6, DPM3, DTNA, DUSP3, DYRK4, EFNA4, EGFR, EIF4EBP1, ELAVL4, ELMO1,
EPHB2, EPS8L2, ERG, ESRRA, FAT1, FERMT2, FGFR1, FST, FYN, GALNT1, GART, GFI1B, GFRA3, GMPR2, GNAS, GPATCH3, GPLD1, GPR25, GPRASP3, GRB10, GRB14, GRK3, GRM8, GTF2A1, GUCA2B,
GUCY1A2, GZMH, H2AZ2, HESX1, HLA-DRA, IKBKB, ITIH3, KAZN, KCNQ3, KIFBP, KYAT3, LAMA3, LBP, LRRC41, LSR, MFNG, MISP, NALF2, NMI, OXCT1, PGM1, PIP4K2B, PLS1, PROS1, PSMG1,
RETREG2, RPS6KA1, SACK1E, SATB1, SHC1, SLC25A46, STAT5B, TEDAR, TGFBR2, TIMM17B, TOR1A, USP14, WASF3, ZNF862, ZSCAN12, ZSCAN16
